Silenced gene: ANKRD24
Species: Homo sapiens
Database: CM4AI KOLF21J CRISPRi Gene Perturbation Atlas, Harmonizome

Up-regulated genes (265):
PRDM6, UBXN1, LRCH1, PTGER3, TMPRSS5, PKM, ITK, ZCCHC12, CFAP126, FAM9C, LOC107986837, TMIGD1, TMPRSS11F, GPR75, URGCP, B4GALNT1, PRSS21, CYP2D6, RPS12, BTN3A3, CRYAA, MPPED1, KLK4, LGALS7B, RDH16,
CPO, CD27, MORN5, ATP6V1G2, SLC5A7, KCNJ4, FBLN7, FGF16, GRAPL, GRIA2, WNT9B, NFXL1, SMPDL3A, TMEM119, LTAP1, CNTN6, PIWIL2, TECRL, CRHR1, PCDHB4, UPK2, HPGD, UBQLNL, RHOXF2B, TMEM244,
TSHZ1, SAA1, MUC19, DLX4, TGIF1, ARR3, PCDHGC3, KCNA6, RBM43, FRMPD1, IL15RA, ART1, UPK3BL1, CCNP, FBXO39, FRG2C, SEPTIN14, OXGR1, SCNN1G, FAM240C, SLC8B1, OR5V1, ZNF211, IL31RA, ADRA1D,
UNCX, GABRR3, ANAPC1, C1orf87, FAM124B, TMPRSS4, MYPN, SLC7A4, PRSS36, LRRC38, ANKRD35, TTC16, ABHD1, CD36, MAP3K19, SLC7A5, TBX5, TTC32, CEP120, DLEC1, C12orf75, RGR, OOSP1, LIMS3, THPO,
NLRP9, LRRC70, SSTR5, TMEM120A, NLRC4, MPHOSPH6, RAB13, SLC52A1, LAPTM5, TGS1, GJB1, ARHGEF26, RIN3, TOB2, CST7, ADAM21, RP1, DAW1, MBP, ASCL2, NAXE, TAGLN2, SGK3, PAX5, MROH5,
PCDHGA12, RMND1, NUDT19, LMAN1L, KIAA1755, MOBP, XCL2, DAND5, LIPH, HES2, HCRTR2, ENDOU, PAICS, REP15, LCN12, RAB34, ANGPTL6, SLC7A13, INCA1, SPATA9, IL19, RFC3, CIMAP1B, UTS2, SERTM1,
TPSB2, SOWAHB, AGAP2, ZAR1, MARCHF10, ACVRL1, ZBTB17, COX5B, OPRM1, P2RY4, FUCA2, SLC26A1, GNAT3, AKR1C2, EDN3, CEACAM6, XKR3, HIGD1C, ASCL3, KRT15, WNK2, GLYATL1B, CLNK, SOX14, IMPG1,
PDZD9, SMPD1, TPTE, IL6, PTPN20, NECTIN4, TSHR, CCR6, DIP2C, DIRAS2, IL24, WNK4, MUC22, MUC5B, ABCB8, VPS13A, PSORS1C1, SMIM35, RAB44, SLC22A13, CKM, NANOGNB, KLF1, HSPB2, CEACAM16,
EIF3G, CIMIP5, ADAMTS9, APOL6, LCP1, CHRFAM7A, STOML3, AGXT2, AREG, PTH, KCNA3, DPF3, H3C14, RUNX3, EVI2A, TEAD1, KCNJ2, TXNDC8, GATA6, ODF1, TEK, TGM2, FBXO47, MNX1, NOTCH2NLR,
NUTM2B, MYOZ2, SGCG, RNF113B, CHRNA1, IL11RA, SLC25A24, SPDYE3, RAMP1, HLA-DOA, GNAT1, KCNK9, FAM9B, MEIKIN, PSTPIP1, TUBB3, ABHD15, EIF2B3, TXLNA, PLIN4, CFAP184, ABCC11, C1QL4, CEP83, PIWIL1,
SLC35H1, NPPC, LPA, NXNL1, HPR, MS4A13, SFXN1, OR11A1, CLEC18A, SIGLECL1, MARCHF4, PRSS51, BDKRB2, ANTXR1, AMIGO1
